# Increased/decreased resistance to drug in K-562, Chloramphenicol 10.0 µg/mL

Organism: Homo sapiens
Source: BioGRID ORCS
Library: Brunello (human) (CRISPRn, knockout, Cas9)
Format: Pool, positive and negative selection
Genes scored: 11102
Analysis: Delta Z scores
Hit criterion: Score.1 (Z-score) < -2.4 OR Score.1 (Z-score) > 4.8
Study: To TL (2019), PMID 31730859

CRISPR screens were carried out using different small molecule mitochondrial inhibitors to study genetic pathways that aggravate or suppress mitochondrial dysfunction.

Hits (6):
- MTCH2 (mitochondrial carrier 2): Z-score 4.86
- IARS2 (isoleucyl-tRNA synthetase 2, mitochondrial): Z-score -2.49
- CHCHD1 (coiled-coil-helix-coiled-coil-helix domain containing 1): Z-score -2.67
- GPI (glucose-6-phosphate isomerase): Z-score -2.78
- G6PD (glucose-6-phosphate dehydrogenase): Z-score -3.5
- PFKP (phosphofructokinase, platelet): Z-score -3.78

Cells: K-562 (Chronic Myeloid Leukemia Cell Line)
Setup: Drug Exposure, 15 Days, Chloramphenicol 10.0 µg/mL
Phenotype: cell proliferation
